# pimosertib

Organism: Homo sapiens
Source: Harmonizome dataset LINCS L1000 CMAP Chemical Perturbation Consensus Signatures
Set type: small molecule perturbation
Association: gene-small molecule associations by differential expression of gene following small molecule perturbation
Measurement: gene expression by L1000 assay

Increased expression (273):
CHMP6, ADRB2, BACE2, TIAM1, KLHL21, CASP7, RPS5, ASCC3, GDF5, GADD45A, LRPAP1, SRC, CADM3-AS1, CCDC85B, GRAP2, MTHFR, CDIP1, CR2, PTEN, BEX4, TUBB1, GTF3C5, GFI1B, OR7A5, TMEM40,
NGDN, OPN3, CLU, PDE6A, CREB1, ERMP1, PRDM12, TRIP11, LSP1, PGAP4, SLC14A1, TMEM209, CRLF2, LRCH4, ADCYAP1R1, ZNF385D, SASH1, SPX, TRAT1, MYLK, DNASE1L3, LTB, ITFG1, SPAG16, SIX3,
FKBP1B, ZNF132, ITGA7, NOVA1, CLCA4, LST1, DSE, PELO, SLC66A2, TBC1D8, RNF146, ZNF185, TBC1D4, P3H3, SCARA3, TMEM33, TMEM53, ENPP1, GLRX5, GAS6, ID4, CD3G, FMO2, CCR6, TYW1,
CSTA, IARS2, CD244, RORB, PTCRA, LAT2, ENPP2, ATOSB, MATN3, GNAL, H2AJ, HAS2, SLC25A11, WBP11, ORC2, CUEDC1, CD7, CPVL, SERPINB2, CHST12, JAM3, PCP4, PREPL, ALX3, DUSP5,
GGTLC2, CHST7, DEXI, POGLUT1, PHF3, RAB3GAP2, FCER1A, TUBA1A, SLC35G2, TMEM8B, IL11RA, KHNYN, RAPSN, NUP43, GS1-600G8.3, SERPINI1, CARD14, GNA15, CLDN5, P2RY10, EMC3, TTC39A, CRH, NDN, CHRM2,
CLDN9, ATP2B4, CHI3L2, CHPF2, CALHM2, ACTA2, TOX4, NUDCD3, KRT24, CPED1, PRKCB, GPBP1L1, CHCHD3, GABRP, PRLR, SIGLEC15, UQCRH, IL12B, ABHD6, CRNN, MAPKAPK3, LY86, SELP, H6PD, COG5,
CHRNA9, CD226, ITPKC, CXCR3, KDM4A, SMG6, VPS35L, FBXL4, OR1F1, PEG3, CPS1, TAPBPL, KRT13, FAM182A, KIF2A, CD2AP, DCAF11, QDPR, PEX5, GSK3A, TBC1D19, TSPAN13, G6PC2, ELF5, CCDC57,
GP1BA, CHGB, CCL21, MACROH2A2, E2F6, ERCC1, TCTA, GPR65, RREB1, LONP2, CCL19, SH2B3, IVL, CTRC, PDZRN3, HSPB7, PPM1F, TIAM2, SLC18A1, TM9SF3, TMPRSS11D, RNF44, HOXD10, TESC, PSAP,
SREBF1, USP6NL, CD96, NACA, KCNG2, UCHL1, HBD, SNTB2, TGS1, JCHAIN, GDF11, SCG5, MAP7, TGFBI, HUNK, TNFSF11, CITED1, FUT7, GRAMD4, SORT1, MSH2, TLE6, PALMD, RPRM, AFTPH,
SAR1A, ZKSCAN1, TNFSF13, PLCXD1, SLAMF7, PI4K2A, SERPINF1, CYTL1, FZD10, RNASE6, CATSPERB, MKS1, TSPYL1, ZNF750, ITGA2B, RBM47, FASTKD2, MMD, DENND4C, DLG4, CEACAM1, N4BP2L1, PRMT2, VPS4B, TCL1A,
RPL36AL, IGSF6, BID, CLTA, AGK, ADAMTS1, ASB4, PLEKHF1, HOXD9, CD101, CA1, ARFGEF1, BTD, KIF11, CDC34, TAX1BP3, ADRA2A, CYRIA, CBFA2T3, KRT31, CBARP, EXO1, SLC24A2

Decreased expression (254):
ENOPH1, FGFR4, BPHL, LPAR2, SLC25A14, PRKCH, REPS2, HK1, CDC25B, SCIN, MST1R, TANC2, SLC2A5, SLC7A7, DIRAS2, ANKRD36, RAB17, OSMR, TTBK2, RUNX1, RAC1, HTR2A, KIF1A, DRC8, ZNF460,
NPR3, CORO7, ADH5, GRIA3, ANKRD10, SLC9A7, GADD45G, PRKAB2, DDX25, OLR1, HS3ST3A1, NRTN, TAPBP, GADD45B, SLC37A4, ADGRE1, ARSL, DNMT3A, ZNF177, SFRP5, ADGRB3, PIN1, MAP7D3, SPR, PTPRZ1,
ACAA1, RIPK2, ZNF14, GALNS, MICAL2, HSPA12A, COBL, HECW1, KRT8, EFHC1, JUNB, DGKE, MN1, ELMO3, EFCAB6, DECR2, USP16, CCDC88A, CEP104, NR4A2, TRIM36, AIP, ALPL, MTMR8, SLC11A1,
TNNT2, NNMT, GABRG3, DBF4B, BCS1L, CDH2, SNX10, TYK2, HNRNPL, SYTL2, SPRYD7, FBP1, TUBG2, BIK, PIERCE1, DRD1, GNMT, FAM168A, PRAMEF12, ATP5MC2, CEP152, SPATA2, GNAO1, SGK1, CDK3,
ALDH3B2, ZNF44, ITGA9, PBLD, MPPED2, RASGRP1, LOXL2, ART1, RB1, OSBPL10, ALPK3, SPAG5, ANXA3, TAFAZZIN, CYP4F3, SCRG1, SLC39A14, CACNB4, NQO2, MZF1, VAV3, TPMT, NRXN3, UFC1, PIN1P1,
MACF1, GPM6A, HPS5, FABP6, PRSS21, LUC7L, NAT1, HERC2, LRRTM4, DENND5B, ME1, SDC3, CDK5RAP3, STRADA, LRRC8E, CDC42, C2CD3, SRPRA, KCNK1, BBS4, CDCP1, LRP2BP, MTRR, GGCT, PREX2,
PPP1CA, RPRD2, FABP3, PPME1, MMP20, IFT20, TGFBR2, NDUFS8, LINC00623, HABP2, F8, TREM1, CDKL3, GEMIN8, PLPPR1, BHMT, VSIG4, MTCH1, CNDP2, ARMC6, FOLH1B, GOLGA2P5, TAF4, YTHDF1, STAU1,
AKAP6, NME1, SF3B4, LIMCH1, MIS18BP1, SLC7A9, ZNF669, RASL10A, PODNL1, SFN, SNRPA1, DRAM1, CAV2, EFR3A, BCO1, INPP5J, PMP2, ANKZF1, IFIT2, RBBP7, SLC3A1, RSPH14, SLC13A3, ZDHHC8BP, FRMPD4,
CCT8, MIR9-1HG, ZC3H3, ALG13, EI24, PPIB, NUDT4, FLAD1, U2AF2, APIP, TNFRSF13B, BNIP1, CPNE1, CHIT1, ATP8B1, DOC2A, R3HDM4, KYAT1, ZNF202, LRP1B, COL5A1, NAA60, SUGP2, CEP97, PLAT,
TCIM, ARID5A, PCSK2, BMI1, MAGED2, DPEP3, DST, MCCC2, METTL2B, PAH, MCM3AP, ZCCHC14, PEX12, PFKL, CST4, SEC31A, TRPM4, ANKS1A, SLCO2B1, SERF2, FBXW4P1, USP36, PPP6R3, ADAR, DCLK2,
CACNA2D2, HNRNPDL, UBQLN4, SLC6A1
